# CPC006 HCT116 6H-trichostatin a-10.0

Organism: Homo sapiens
Source: Enrichr library LINCS L1000 Chem Pert
Set type: genes differentially expressed after treatment with a drug or compound
Resource: https://clue.io/

Up-regulated or higher (121):
PRY, IGFBP2, KIF18B, CDS2, CDC14B, RETREG2, PAGR1, BEST2, CTSS, DR1, EXOC7, NEUROG3, GADD45A, PPT1, VCAM1, RAB3GAP2, NOP14-AS1, CA12, PDIA6, C1QB, PNKP, BIRC2, NFIB, SOD2, RFPL2,
DNASE1L3, SRC, BTBD7, DAG1, DST, APOE, SPINK2, NCR3, PLEKHM1, EPS8L1, ASGR2, BBIP1, CACNA1F, RASA1, ADCK2, EPHA3, HOMER3, ALAS1, ANXA7, ATXN2L, ABL1, CASQ2, BMP15, APMAP, KLK13,
DMTN, APOF, KAT7, SDHB, ALDH1A3, CDKN2D, COL6A3, CSF2, APEH, PACSIN3, FBXO24, NOL3, KHDRBS3, GRK6, CCDC144A, BATF, ENPP1, ADD3, PLS1, DDX52, DHRS12, GOLGA1, RIPOR1, DUSP1, MCOLN1,
ITSN1, SLC25A5, C5, CDKN2A, AQP4, CAPN9, RNASEH2A, HLA-DRA, ARHGAP35, NUP85, HERC6, NPEPL1, DICER1, CA5BP1, CLU, MTMR7, DSG2, CCR1, ATP6V1D, GHR, C1QA, TEDC2, ACKR4, ISG20L2, IDH3B,
TMEM230, PROS1, ASCC3, MAP3K4, CCNA1, GNAI3, IGFBP1, MAP2K2, REEP4, CCKBR, KBTBD11, PPIG, TAF7L, STK10, COL18A1, ENSA, ZNF862, C10orf95, COL4A3, ZNF91, GTF2H3

Down-regulated or lower (107):
- ALX3 (ALX homeobox 3)
- CLIP1 (CAP-Gly domain containing linker protein 1)
- ADAM11 (ADAM metallopeptidase domain 11)
- FAM107A (family with sequence similarity 107 member A)
- ATP2B1 (ATPase plasma membrane Ca2+ transporting 1)
- TCERG1 (transcription elongation regulator 1)
- PGRMC1 (progesterone receptor membrane component 1)
- MAPKAPK2 (MAPK activated protein kinase 2)
- B3GALT1 (beta-1,3-galactosyltransferase 1)
- CD24 (CD24 molecule)
- LINC01558 (long intergenic non-protein coding RNA 1558)
- DEGS1 (delta 4-desaturase, sphingolipid 1)
- DDX31 (DEAD-box helicase 31)
- GHITM (growth hormone inducible transmembrane protein)
- CASP3 (caspase 3)
- RECK (reversion inducing cysteine rich protein with kazal motifs)
- ACSBG1 (acyl-CoA synthetase bubblegum family member 1)
- TOP2A (DNA topoisomerase II alpha)
- RFX5 (regulatory factor X5)
- GPAA1 (glycosylphosphatidylinositol anchor attachment 1)
- ACTR2 (actin related protein 2)
- NOC2L (NOC2 like nucleolar associated transcriptional repressor)
- GPATCH1 (G-patch domain containing 1)
- HFE (homeostatic iron regulator)
- JADE2 (jade family PHD finger 2)
- ATP5PO (ATP synthase peripheral stalk subunit OSCP)
- GYS1 (glycogen synthase 1)
- SGF29 (SAGA complex associated factor 29)
- ARHGAP15 (Rho GTPase activating protein 15)
- OGT (O-linked N-acetylglucosamine (GlcNAc) transferase)
- ZNHIT2 (zinc finger HIT-type containing 2)
- MTCL1 (microtubule crosslinking factor 1)
- BCL10 (BCL10 immune signaling adaptor)
- CTRL (chymotrypsin like)
- BTK (Bruton tyrosine kinase)
- GFI1B (growth factor independent 1B transcriptional repressor)
- KHDC4 (KH domain containing 4, pre-mRNA splicing factor)
- BAHCC1 (BAH domain and coiled-coil containing 1)
- HEG1 (heart development protein with EGF like domains 1)
- BBIP1 (BBSome interacting protein 1)
- NCK2 (NCK adaptor protein 2)
- DNM2 (dynamin 2)
- CBS (cystathionine beta-synthase)
- WNT6 (Wnt family member 6)
- ZNHIT6 (zinc finger HIT-type containing 6)
- GPR137 (G protein-coupled receptor 137)
- ERLIN1 (ER lipid raft associated 1)
- GART (phosphoribosylglycinamide formyltransferase, phosphoribosylglycinamide synthetase, phosphoribosylaminoimidazole synthetase)
- JPT2 (Jupiter microtubule associated homolog 2)
- AKAP13 (A-kinase anchoring protein 13)
- DBP (D-box binding PAR bZIP transcription factor)
- ADCY1 (adenylate cyclase 1)
- ZNF783 (zinc finger protein 783)
- AASS (aminoadipate-semialdehyde synthase)
- RPAP1 (RNA polymerase II associated protein 1)
- FHL2 (four and a half LIM domains 2)
- AMACR (alpha-methylacyl-CoA racemase)
- NIPSNAP1 (nipsnap homolog 1)
- PRKCI (protein kinase C iota)
- GORASP2 (golgi reassembly stacking protein 2)
- CDHR5 (cadherin related family member 5)
- CXCR4 (C-X-C motif chemokine receptor 4)
- CACNG2 (calcium voltage-gated channel auxiliary subunit gamma 2)
- DMAC2L (distal membrane arm assembly component 2 like)
- CROCC (ciliary rootlet coiled-coil, rootletin)
- JMJD6 (jumonji domain containing 6, arginine demethylase and lysine hydroxylase)
- AASDHPPT (aminoadipate-semialdehyde dehydrogenase-phosphopantetheinyl transferase)
- SMNDC1 (survival motor neuron domain containing 1)
- EFHC2 (EF-hand domain containing 2)
- TMCO1 (transmembrane and coiled-coil domains 1)
- FGFR2 (fibroblast growth factor receptor 2)
- VAV3 (vav guanine nucleotide exchange factor 3)
- APOBEC3G (apolipoprotein B mRNA editing enzyme catalytic subunit 3G)
- COL6A1 (collagen type VI alpha 1 chain)
- KRT4 (keratin 4)
- CDHR1 (cadherin related family member 1)
- SH3BP5 (SH3 domain binding protein 5)
- ASB1 (ankyrin repeat and SOCS box containing 1)
- CAPZB (capping actin protein of muscle Z-line subunit beta)
- NUS1P3 (NUS1 pseudogene 3)
- BMP4 (bone morphogenetic protein 4)
- CENPM (centromere protein M)
- FAM149B1 (family with sequence similarity 149 member B1)
- ZNF148 (zinc finger protein 148)
- ADSS2 (adenylosuccinate synthase 2)
- ARHGAP25 (Rho GTPase activating protein 25)
- REEP5 (receptor accessory protein 5)
- MAP4K5 (mitogen-activated protein kinase kinase kinase kinase 5)
- METRN (meteorin, glial cell differentiation regulator)
- EDA (ectodysplasin A)
- ENOPH1 (enolase-phosphatase 1)
- ADM (adrenomedullin)
- FMO2 (flavin containing dimethylaniline monoxygenase 2)
- AURKA (aurora kinase A)
- ANK2 (ankyrin 2)
- GABRR2 (gamma-aminobutyric acid type A receptor subunit rho2)
- CSPG5 (chondroitin sulfate proteoglycan 5)
- BHLHE40 (basic helix-loop-helix family member e40)
- IPO9 (importin 9)
- HLA-DMA (major histocompatibility complex, class II, DM alpha)
- ALDH3B2 (aldehyde dehydrogenase 3 family member B2)
- OXA1L (OXA1L mitochondrial inner membrane insertase)
- UBE3C (ubiquitin protein ligase E3C)
- KBTBD2 (kelch repeat and BTB domain containing 2)
- ATP6V1C1 (ATPase H+ transporting V1 subunit C1)
- C2CD2 (C2 calcium dependent domain containing 2)
- ADAM5 (ADAM metallopeptidase domain 5 (pseudogene))
